Organism: Mus musculus
Source: Enrichr library RNAseq Automatic GEO Signatures Mouse
Set type: genes differentially expressed between conditions of a GEO RNA-seq study

Up-regulated or higher (250):
Slc6a19, Zfp775, Dmac2l, Ebag9, Abca4, Dtnbp1, Fam243, Ggnbp1, Rdh9, Gm10273, BC053393, Atp6v1g1, Rab30, Gata3un, Atp6v1g3, Cryl1, Mgst3, Sesn2, Gstt3, Rpl5, Gm10175, Spata2l, Rab4a, Hmgcs2, Tnfrsf21,
Fbxo8, Cfap36, Retreg1, Ogfod2, Frmd4b, Gm43841, Bhlhe40, Aspscr1, Pars2, Ahcy, Ubald2, Nat9, Galnt18, Ndufa6, Zhx3, Cd59a, Zkscan14, Gm4149, Rdh18-ps, Aldh9a1, Rassf10, Asb9, 1700001J03Rik, Katnb1, Gm14419,
Pde4c, Tmem163, Zfp763, Fam110c, Slc67a2, Ap5b1, MARC2, Mafk, Mtg1, Gstm2, Sephs2, Ddrgk1, Ovol1, Frat1, Mrnip, Lias, Galk1, Herpud1, Lmbr1l, Dtd1, Slc22a21, Hoxb3, Notum, Corin, Cnnm3,
Reep6, Tmem37, Nt5dc1, Trmu, Arrdc3, Rorc, mt-Nd6, Plekhg5, Srsf4, Parl, Cox7a2l, Exosc7, Dact2, Gm12543, Dgcr6, H1f0, H1f2, Drc8, Pmm1, Glrx, Castor1, Rhebl1, Ces1e, Gm4518, Ppp6r2,
Anxa11, Castor2, Rpl9-ps6, Ccno, Utp20, Nucks1, Clcnkb, Syngr1, Ugt1a7c, Zfand1, Hebp1, Dusp4, Polg2, Prodh2, Cdr2, Atp5l-ps2, Ncoa4-ps, Rp9, Bid, Bri3, Atraid, Rnf167, Slc17a5, Hspb7, Maip1,
Mrps28, Mif, Rab11b-ps2, Cryz, Tmem205, Fkbp5, E4f1, Efna1, Robo3, Nsmce4a, Pdk2, Ighv1-81, Zfp119b, Gm21974, Cyp4a14, Acot1, Itpr2, Pkdrej, Cfap410, Rft1, Akip1, Rdh16, Pfdn5, Cecr2, Ces2c,
Mrpl30, Rad9b, Map3k5, Tesk2, Atosa, Gtpbp10, Dnajc30, Tmem256, Trabd, Aarsd1, Zbtb16, Cda, Pex16, Kcnj2, Dcxr, Tox3, Pde9a, Abcd4, A630095N17Rik, Slc6a12, Acsl1, Smim5, Btf3l4, Slc13a2, Slc24a5,
Pramel13, Tagap1, H3f3b, Ces1d, Eif5, Cyp4a10, Pithd1, Smad7, Hsf4, Clcnka, Tbc1d17, Egfl7, Tmem213, Iscu, Zfp212, Nr1h4, G6pc1, Cirbp, Prob1, Gm7224, Tk2, Myh14, Pck1, Sat2, Gsto1,
Alx1, Xlr3a, Mrps18c, Slc16a11, Fitm1, Tstd1, Coq8a, Hyi, Xkrx, Rtca, Tmem86a, Gstm7, Gm20589, Zpbp, Kxd1, Cndp1, Fzd5, Hint1, GM45233, H2az2, Piga, Slc20a2, Coa8, Cox6b2, Htatsf1,
Pheta1, Cmbl, Dync2i2, Zfp956, Homez, Hey1, Phospho1, Slc14a2, Marchf10, Sptbn2, Gpr62, Ddt, 5830454E08Rik, Il11ra2, Adh5, Hmgb1-ps3, Uchl5, A430033K04Rik, Lrrc61, Id1, Selenoo, Gsta3, Rbm48, Cyp4a31, Mnt

Down-regulated or lower (250):
AB124611, AC133103.1, Adcy3, Adcy7, Adgre1, Adgre4, Adgre5, Ajuba, Akna, Alox5ap, Ano5, Ap1s2, Apbb1ip, Apobec1, Arhgap19, Arhgap25, Arhgap30, Atp1a3, Basp1, Batf, BC094916, Bcl2a1d, Bin2, Btk, Btla,
C3ar1, Camk1d, Card11, Ccl3, Ccl4, Ccl6, Ccl9, Ccr2, Ccr5, Cd180, Cd200r4, Cd244a, Cd300e, Cd300ld2, Cd300ld3, Cd300lf, Cd48, Cd53, Cd68, Cd69, Cd83, Cd84, Chi3l1, Ciita, Clec12a,
Clec4a1, Clec4a2, Clec4a3, Clec4b1, Clec4d, Clec4e, Clmp, Coro1a, Csf2ra, Csf2rb, Csf2rb2, Ctsc, Cxcr5, Cybb, Cyria, Cyth4, Ddr2, Dock11, Dock2, Dok3, Dpep2, Dse, Dtx3l, Dusp14, Elmo1,
Emilin2, Eomes, Epb41l2, Evi2a, Evi2b, F10, Fam111a, Fcer1g, Fcgr1, Fcgr3, Fcrl5, Fermt3, Fes, Fxyd5, Fyb1, Galnt6, Gapt, Ggta1, Gm10154, Gm15433, Gm43802, Gm44503, Gm5150, Gm8126, Gna15,
Gnao1, Gngt2, Gpr31b, Gpr35, Grap2, Gucy1a2, Gvin-ps2, Gzmk, H2-T24, Havcr2, Hck, Hcls1, Heatr5a, Icos, Ifi203-ps, Ifi209, Igflr1, Igsf6, Ikbke, Ikzf1, Ikzf3, Il12rb1, Il18bp, Il1b, Itga1,
Itga4, Itga9, Itgal, Itgam, Itgb2, Izumo1r, Kansl1l, Kcnk13, Klra3, Lair1, Lcp2, Lilrb4a, Lilrb4b, Lrp1, Lrrc25, Ly86, Ly9, Lyl1, Marchf1, Marco, Mmp19, Mpeg1, Mrc1, Ms4a6b, Ms4a6c,
Ms4a6d, Msr1, Myo1f, Myo1g, Naip2, Naip5, Naip6, Ncf1, Ncf4, Nckap1l, Nfam1, Nid1, Nscme3l, Olfml3, Otulinl, P2ry13, Parp3, Pdcd1lg2, Pdgfrb, Pi16, Pik3ap1, Pik3cd, Pik3r5, Pip4k2a, Pira2,
Pira2-ps2, Pirb, Pla2g7, Plcxd2, Pld4, Plek, Plekho2, Pltp, Plxnb3, Plxnc1, Pou2f2, Ppfia4, Ppp1r10, Prex1, Ptafr, Ptgir, Ptprc, Ptpre, Rac2, Rbm12b1, Rbm12b2, Rnf19b, RP24-176A1.3, Saa3, Sash3,
Selplg, Sla, Serpina10, Serpina3i, Sh3bp2, Siglec1, Siglece, Sirpb1a, Sirpb1c, Slamf7, Slc11a1, Slc15a3, Slc37a2, Slfn8, Snx16, Spi1, Spn, St8sia4, Stard9, Steap4, Stk10, Svep1, Syk, Synpo2, Tbc1d2b,
Thap2, Thbd, Tifab, Tlr13, Tlr4, Tlr8, Tlr9, Tm6sf1, Tmem150b, Tmppe, Tnfrsf14, Tnfsf13b, Lcp1, Trem3, Treml4, Tyrobp, Ubash3b, Vav1, Vsir, Wfdc17, Zc3h12d, Zeb2, Zfp322a, Zfp583, Zmym1

Set: Uncovers Synergistic Lupus Nephritis GSE153021 1
Study: GSE153021
